Organism: Homo sapiens
Source: Harmonizome dataset Tahoe Therapeutics Tahoe 100M Perturbation Atlas
Set type: drug perturbation
Association: gene-drug perturbation associations by differential expression of gene following drug perturbation
Measurement: gene expression by RNA-seq

Increased expression (100):
- ROBO2 (roundabout guidance receptor 2)
- AKAP12 (A-kinase anchoring protein 12)
- SEMA3A (semaphorin 3A)
- MYOF (myoferlin)
- GAPDH (glyceraldehyde-3-phosphate dehydrogenase)
- TEAD1 (TEA domain transcription factor 1)
- AHNAK (AHNAK nucleoprotein)
- DST (dystonin)
- ENO1 (enolase 1)
- TCF7L2 (transcription factor 7 like 2)
- EFNA5 (ephrin A5)
- FMNL2 (formin like 2)
- GOLGB1 (golgin B1)
- PABPC1 (poly(A) binding protein cytoplasmic 1)
- NAP1L1 (nucleosome assembly protein 1 like 1)
- ASPH (aspartate beta-hydroxylase)
- GPRC5A (G protein-coupled receptor class C group 5 member A)
- DYNC1H1 (dynein cytoplasmic 1 heavy chain 1)
- RPLP1 (ribosomal protein lateral stalk subunit P1)
- HSP90AB1 (heat shock protein 90 alpha family class B member 1)
- ACTG1 (actin gamma 1)
- TMSB10 (thymosin beta 10)
- IGF2BP2 (insulin like growth factor 2 mRNA binding protein 2)
- EZR (ezrin)
- ATXN1 (ataxin 1)
- SLC38A2 (solute carrier family 38 member 2)
- MCL1 (MCL1 apoptosis regulator, BCL2 family member)
- MED13L (mediator complex subunit 13L)
- LAMB3 (laminin subunit beta 3)
- LMO7 (LIM domain 7)
- SPTBN1 (spectrin beta, non-erythrocytic 1)
- PDE10A (phosphodiesterase 10A)
- ROBO1 (roundabout guidance receptor 1)
- EEF2 (eukaryotic translation elongation factor 2)
- USP34 (ubiquitin specific peptidase 34)
- RPL37A (ribosomal protein L37a)
- POTEF (POTE ankyrin domain family member F)
- RPS3 (ribosomal protein S3)
- ASAP1 (ArfGAP with SH3 domain, ankyrin repeat and PH domain 1)
- KTN1 (kinectin 1)
- ERC2 (ELKS/RAB6-interacting/CAST family member 2)
- NEDD4L (NEDD4 like E3 ubiquitin protein ligase)
- PHLDA1 (pleckstrin homology like domain family A member 1)
- RBM39 (RNA binding motif protein 39)
- PLOD2 (procollagen-lysine,2-oxoglutarate 5-dioxygenase 2)
- DOCK5 (dedicator of cytokinesis 5)
- CD44 (CD44 molecule (IN blood group))
- JMJD1C (jumonji domain containing 1C)
- RPS8 (ribosomal protein S8)
- TPM4 (tropomyosin 4)
- ANKRD12 (ankyrin repeat domain 12)
- RBM25 (RNA binding motif protein 25)
- PGK1 (phosphoglycerate kinase 1)
- RPL37 (ribosomal protein L37)
- WNK1 (WNK lysine deficient protein kinase 1)
- PITPNC1 (phosphatidylinositol transfer protein cytoplasmic 1)
- HSPD1 (heat shock protein family D (Hsp60) member 1)
- RPL26 (ribosomal protein L26)
- ITGB1 (integrin subunit beta 1)
- INTS6 (integrator complex subunit 6)
- RPL19 (ribosomal protein L19)
- CD55 (CD55 molecule (Cromer blood group))
- DNAJC5 (DnaJ heat shock protein family (Hsp40) member C5)
- ZBTB20 (zinc finger and BTB domain containing 20)
- BRIP1 (BRCA1 interacting DNA helicase 1)
- DCBLD2 (discoidin, CUB and LCCL domain containing 2)
- RPS6 (ribosomal protein S6)
- PTK2 (protein tyrosine kinase 2)
- LDHA (lactate dehydrogenase A)
- MACF1 (microtubule actin crosslinking factor 1)
- COG5 (component of oligomeric golgi complex 5)
- IGFBP3 (insulin like growth factor binding protein 3)
- HERC4 (HECT and RLD domain containing E3 ubiquitin protein ligase 4)
- EIF1 (eukaryotic translation initiation factor 1)
- GNPDA1 (glucosamine-6-phosphate deaminase 1)
- ZSWIM6 (zinc finger SWIM-type containing 6)
- FN1 (fibronectin 1)
- AKAP9 (A-kinase anchoring protein 9)
- LAMC2 (laminin subunit gamma 2)
- TENM3 (teneurin transmembrane protein 3)
- YWHAZ (tyrosine 3-monooxygenase/tryptophan 5-monooxygenase activation protein zeta)
- VIM (vimentin)
- MYO1E (myosin IE)
- ADIPOR2 (adiponectin receptor 2)
- MYCBP2 (MYC binding protein 2)
- SBF2 (SET binding factor 2)
- SPTAN1 (spectrin alpha, non-erythrocytic 1)
- ZKSCAN1 (zinc finger with KRAB and SCAN domains 1)
- ERO1A (endoplasmic reticulum oxidoreductase 1 alpha)
- FTL (ferritin light chain)
- PSD3 (pleckstrin and Sec7 domain containing 3)
- PRKG1 (protein kinase cGMP-dependent 1)
- FLNB (filamin B)
- RAB1A (RAB1A, member RAS oncogene family)
- NPM1 (nucleophosmin 1)
- RABGEF1 (RAB guanine nucleotide exchange factor 1)
- ELOF1 (elongation factor 1)
- MAP4K4 (mitogen-activated protein kinase kinase kinase kinase 4)
- EXT1 (exostosin glycosyltransferase 1)
- MT2A (metallothionein 2A)

Decreased expression (100):
- PDE4D (phosphodiesterase 4D)
- EGFR (epidermal growth factor receptor)
- ZC3HAV1 (zinc finger CCCH-type containing, antiviral 1)
- SLC5A3 (solute carrier family 5 member 3)
- TPT1 (tumor protein, translationally-controlled 1)
- ELOVL5 (ELOVL fatty acid elongase 5)
- PDE3A (phosphodiesterase 3A)
- TCF12 (transcription factor 12)
- SHANK2 (SH3 and multiple ankyrin repeat domains 2)
- APP (amyloid beta precursor protein)
- SLC2A13 (solute carrier family 2 member 13)
- PRKD3 (protein kinase D3)
- AGAP1 (ArfGAP with GTPase domain, ankyrin repeat and PH domain 1)
- FNDC3B (fibronectin type III domain containing 3B)
- KMT2C (lysine methyltransferase 2C)
- KDM2A (lysine demethylase 2A)
- NBEAL1 (neurobeachin like 1)
- GRB10 (growth factor receptor bound protein 10)
- TAX1BP1 (Tax1 binding protein 1)
- SETD5 (SET domain containing 5)
- RIGI (RNA sensor RIG-I)
- BBX (BBX high mobility group box domain containing)
- GPBP1 (GC-rich promoter binding protein 1)
- SRGAP1 (SLIT-ROBO Rho GTPase activating protein 1)
- NFAT5 (nuclear factor of activated T cells 5)
- ABL2 (ABL proto-oncogene 2, non-receptor tyrosine kinase)
- RORA (RAR related orphan receptor A)
- AOPEP (aminopeptidase O (putative))
- CANX (calnexin)
- PKM (pyruvate kinase M1/2)
- ARID4B (AT-rich interaction domain 4B)
- DLG1 (discs large MAGUK scaffold protein 1)
- CPEB4 (cytoplasmic polyadenylation element binding protein 4)
- STC1 (stanniocalcin 1)
- PLCB1 (phospholipase C beta 1)
- THSD4 (thrombospondin type 1 domain containing 4)
- MAP4 (microtubule associated protein 4)
- GMDS (GDP-mannose 4,6-dehydratase)
- SMYD3 (SET and MYND domain containing 3)
- HNRNPD (heterogeneous nuclear ribonucleoprotein D)
- HNRNPC (heterogeneous nuclear ribonucleoprotein C)
- NFIA (nuclear factor I A)
- ADAMTS6 (ADAM metallopeptidase with thrombospondin type 1 motif 6)
- CDH13 (cadherin 13)
- SLTM (SAFB like transcription modulator)
- FNDC3A (fibronectin type III domain containing 3A)
- SAMD4A (sterile alpha motif domain containing 4A)
- SMARCC1 (SWI/SNF related BAF chromatin remodeling complex subunit C1)
- COL8A1 (collagen type VIII alpha 1 chain)
- CTBP2 (C-terminal binding protein 2)
- ZNF292 (zinc finger protein 292)
- TGFBI (transforming growth factor beta induced)
- TOP1 (DNA topoisomerase I)
- HIBADH (3-hydroxyisobutyrate dehydrogenase)
- IGF2 (insulin like growth factor 2)
- CDC73 (cell division cycle 73)
- LOXL2 (lysyl oxidase like 2)
- DOCK4 (dedicator of cytokinesis 4)
- TOMM20 (translocase of outer mitochondrial membrane 20)
- CD2AP (CD2 associated protein)
- RAB10 (RAB10, member RAS oncogene family)
- RPL35A (ribosomal protein L35a)
- RPL12 (ribosomal protein L12)
- PRKCA (protein kinase C alpha)
- ARIH1 (ariadne RBR E3 ubiquitin protein ligase 1)
- TBC1D5 (TBC1 domain family member 5)
- TAF15 (TATA-box binding protein associated factor 15)
- COL1A1 (collagen type I alpha 1 chain)
- COPA (coat protein complex I subunit alpha)
- HNRNPA2B1 (heterogeneous nuclear ribonucleoprotein A2/B1)
- RPS21 (ribosomal protein S21)
- RNF213 (ring finger protein 213)
- BRAF (B-Raf proto-oncogene, serine/threonine kinase)
- EIF4G3 (eukaryotic translation initiation factor 4 gamma 3)
- MSI2 (musashi RNA binding protein 2)
- TBC1D22A (TBC1 domain family member 22A)
- ANKRD11 (ankyrin repeat domain 11)
- RASSF8 (Ras association domain family member 8)
- SGIP1 (SH3GL interacting endocytic adaptor 1)
- NF1 (neurofibromin 1)
- VMP1 (vacuole membrane protein 1)
- HNRNPH1 (heterogeneous nuclear ribonucleoprotein H1)
- SPAG9 (sperm associated antigen 9)
- FRMD4A (FERM domain containing 4A)
- GBE1 (1,4-alpha-glucan branching enzyme 1)
- FNBP1 (formin binding protein 1)
- PARD3 (par-3 family cell polarity regulator)
- ITGA2 (integrin subunit alpha 2)
- TXNRD1 (thioredoxin reductase 1)
- CACNA2D3 (calcium voltage-gated channel auxiliary subunit alpha2delta 3)
- NUFIP2 (nuclear FMR1 interacting protein 2)
- CERS6 (ceramide synthase 6)
- PTBP3 (polypyrimidine tract binding protein 3)
- AKAP13 (A-kinase anchoring protein 13)
- HMGA2 (high mobility group AT-hook 2)
- SQSTM1 (sequestosome 1)
- TLK1 (tousled like kinase 1)
- GOLGA4 (golgin A4)
- PDLIM5 (PDZ and LIM domain 5)
- RICTOR (RPTOR independent companion of MTOR complex 2)

Set: ETC-206_NCI-H596
ETC-206 perturbation in NCI-H596 cell line (Tahoe Therapeutics)
